Organism: Homo sapiens
Source: CM4AI KOLF21J CRISPRi Gene Perturbation Atlas, Harmonizome

Up-regulated genes (293):
A2ML1 AANAT ACBD3 ACER1 ADAMTS2 ADRA1B AGTR1 AKNAD1 ALB ALOX15B ANKRD37 APOBEC3G AQP10 ARGFX ARHGEF9 ARSI ASAP1 ASCL2 ATP13A5 ATP9A ATXN3 AVPR1B B3GALT2 BCO1 BEX3
BMP3 BTNL9 C11orf16 C11orf42 C11orf91 C17orf114 C21orf140 C22orf15 C3 C7orf33 C8orf82 CAB39 CACNG2 CACNG3 CALY CASP4 CATSPERT CCDC154 CCDC169 CCDC175 CCNH CCR9 CD160 CD226 CD248
CD300A CDC50B CDCA7 CDKL1 CEL CEP68 CFAP119 CFB CHI3L2 CHRNA10 CISD1 CLEC18A CLIP4 CNTN5 COL19A1 COL2A1 CROCC CSE1L CTAGE9 CXCR4 CXCR6 CYP27B1 CYP2D6 DBI DIO3
DNAJC8 DPRX EEF1E1 EGR2 EIF4E1B ELP2 ELP3 ENTPD5 EOLA1 ETV7 EXOC3L1 EYA1 EZHIP FA2H FER1L6 FLI1 FOXN4 GABRA6 GAD1 GAL3ST2 GATA2 GBP3 GGT6 GH2 GLP2R
GOLGA8H GPAT3 GPR150 GPR83 GRIN3B H2AC20 H2BK1 HAL HEMK2 HES7 HHEX HIKESHI IDH1 IKBKG IL2RG INSYN2A ISLR ITGBL1 ITPRID1 JADE3 KCNH3 KCNJ1 KCNV1 KCTD12 KLF1
KLF13 KLHL27 KLK6 KY LAMB3 LAMTOR1 LAPTM5 LHX1 LIPN LOC122526780 LRRC19 LRRC32 LTF MAB21L1 MEI1 MEIG1 MEIKIN MEIS2 MLANA MMP20 MOGAT3 MPHOSPH10 MRPL10 MRPS18B MSC
MT1B MYF6 MYO16 MYZAP NACA2 NAP1L3 NCOR2 NECTIN4 NFAM1 NHLH1 NME8 NOL9 NOTCH2NLB NOTCH2NLR NPAS4 NPNT NXNL1 OPRM1 OR2AT4 OR4F17 OR56A3 OR56A4 OSTN OXT P2RY6
PAPOLB PCDHA13 PCDHGB3 PHF8 PHOX2A PITX2 PKDREJ PLEK2 PLEKHG7 PLIN4 POTEA POTEI PPBP PRDM12 PRH2 PRKAG2 PRSS36 PRSS55 PTMA RAB31 RAET1E RAN RAPSN RASAL2 RB1CC1
RBP4 RNASE6 RNF138 ROM1 RPE65 RPS12 RPS24 RPS3A RSPO4 RTRAF RXRA SAG SAMD4A SCARA5 SCIMP SCNN1G SECTM1 SERINC4 SERPINB5 SERPINB8 SGTB SHANK1 SHISA7 SIDT1 SIGLEC15
SLC11A2 SLC17A3 SLC23A3 SLC24A5 SLC5A1 SLC6A11 SLC6A12 SLC9C2 SMIM43 SMLR1 SMPD1 SOST SPATA31A6 SPDYE6 SPHK1 SPHKAP SPINT4 SSH1 ST18 ST6GALNAC1 STAP1 SULT1C4 SUSD2 TANK TBX1
TBX10 TEKT2 TEX48 TF TGFB1 TGM2 THEM5 THTPA TLR3 TMEM212 TMEM74B TMIGD2 TMTC4 TNIK TNNI3K TNS4 TPTE2 TRIM5 TRIM68 TRMT10A TRMT2B TRPM6 TSPYL6 TTC13 TTC16
UBE2G1 UGT1A8 UGT2B7 UPK3BL2 UQCRQ USP26 VEGFD WDR64 WFDC6 WHAMM WIPF3 YY2 ZCCHC18 ZEB2 ZFP36L2 ZFP57 ZNF17 ZNF575

Silenced gene: SPEF1
